Organism: Homo sapiens
Source: Enrichr library LINCS L1000 Chem Pert
Set type: genes differentially expressed after treatment with a drug or compound
Resource: https://clue.io/

Up-regulated or higher (87):
- RASA1 (RAS p21 protein activator 1)
- SEC63 (SEC63 protein translocation regulator)
- TDRD3 (tudor domain containing 3)
- MARS1 (methionyl-tRNA synthetase 1)
- ZNHIT3 (zinc finger HIT-type containing 3)
- SHTN1 (shootin 1)
- PPP2R5D (protein phosphatase 2 regulatory subunit B'delta)
- ARG1 (arginase 1)
- PPID (peptidylprolyl isomerase D)
- ZRSR2 (zinc finger CCCH-type, RNA binding motif and serine/arginine rich 2)
- TCERG1 (transcription elongation regulator 1)
- LMX1B (LIM homeobox transcription factor 1 beta)
- MAP4K1 (mitogen-activated protein kinase kinase kinase kinase 1)
- KIF22 (kinesin family member 22)
- MACIR (macrophage immunometabolism regulator)
- DICER1 (dicer 1, ribonuclease III)
- RGS9 (regulator of G protein signaling 9)
- TOX4 (TOX high mobility group box family member 4)
- IFI44L (interferon induced protein 44 like)
- ATP2B1 (ATPase plasma membrane Ca2+ transporting 1)
- NPR2 (natriuretic peptide receptor 2)
- ANK2 (ankyrin 2)
- IGF2R (insulin like growth factor 2 receptor)
- INF2 (inverted formin 2)
- SMYD3 (SET and MYND domain containing 3)
- ZWILCH (zwilch kinetochore protein)
- LOC145678
- IGHM (immunoglobulin heavy constant mu)
- ZNHIT6 (zinc finger HIT-type containing 6)
- KLHL35 (kelch like family member 35)
- ARPC4 (actin related protein 2/3 complex subunit 4)
- PARD3 (par-3 family cell polarity regulator)
- RAB3GAP2 (RAB3 GTPase activating non-catalytic protein subunit 2)
- KLK13 (kallikrein related peptidase 13)
- AURKA (aurora kinase A)
- PTMA (prothymosin alpha)
- AKIRIN2-AS1
- NPM1 (nucleophosmin 1)
- NEU2 (neuraminidase 2)
- ZNHIT2 (zinc finger HIT-type containing 2)
- ZNF79 (zinc finger protein 79)
- ARHGAP19 (Rho GTPase activating protein 19)
- TMPRSS3 (transmembrane serine protease 3)
- GABBR2 (gamma-aminobutyric acid type B receptor subunit 2)
- CNOT8 (CCR4-NOT transcription complex subunit 8)
- ZNF783 (zinc finger protein 783)
- CDV3 (CDV3 homolog)
- AKR1A1 (aldo-keto reductase family 1 member A1)
- ZNF787 (zinc finger protein 787)
- NPRL3 (NPR3 like, GATOR1 complex subunit)
- TM4SF1 (transmembrane 4 L six family member 1)
- COPZ1 (coat protein complex I subunit zeta 1)
- WWC2 (WW and C2 domain containing 2)
- NOX1 (NADPH oxidase 1)
- ZNF10 (zinc finger protein 10)
- IL16 (interleukin 16)
- CHD5 (chromodomain helicase DNA binding protein 5)
- IL12A (interleukin 12A)
- TELO2 (telomere maintenance 2)
- APOA1 (apolipoprotein A1)
- IGFALS (insulin like growth factor binding protein acid labile subunit)
- AKTIP (AKT interacting protein)
- KNG1 (kininogen 1)
- AAGAB (alpha and gamma adaptin binding protein)
- NTRK2 (neurotrophic receptor tyrosine kinase 2)
- NRXN3 (neurexin 3)
- AHCYL2 (adenosylhomocysteinase like 2)
- OPRPN (opiorphin prepropeptide)
- GLO1 (glyoxalase I)
- TCF3 (transcription factor 3)
- ADSL (adenylosuccinate lyase)
- SOS2 (SOS Ras/Rho guanine nucleotide exchange factor 2)
- NR0B2 (nuclear receptor subfamily 0 group B member 2)
- PVALB (parvalbumin)
- CLEC16A (C-type lectin domain containing 16A)
- NEMP1 (nuclear envelope integral membrane protein 1)
- NFIB (nuclear factor I B)
- KATNA1 (katanin catalytic subunit A1)
- PTPN13 (protein tyrosine phosphatase non-receptor type 13)
- NR0B1 (nuclear receptor subfamily 0 group B member 1)
- IL27RA (interleukin 27 receptor subunit alpha)
- ISL1 (ISL LIM homeobox 1)
- QKI (QKI, KH domain containing RNA binding)
- NPY (neuropeptide Y)
- TM9SF1 (transmembrane 9 superfamily member 1)
- AKAP17A (A-kinase anchoring protein 17A)
- PIGF (phosphatidylinositol glycan anchor biosynthesis class F)

Down-regulated or lower (82):
- EXO5 (exonuclease 5)
- ARHGAP28 (Rho GTPase activating protein 28)
- SFN (stratifin)
- PLEKHM1 (pleckstrin homology and RUN domain containing M1)
- CACYBP (calcyclin binding protein)
- AKR1C1 (aldo-keto reductase family 1 member C1)
- DFFA (DNA fragmentation factor subunit alpha)
- HIKESHI (heat shock protein nuclear import factor hikeshi)
- CREBBP (CREB binding lysine acetyltransferase)
- MAPKAPK2 (MAPK activated protein kinase 2)
- ARHGAP44 (Rho GTPase activating protein 44)
- FMO2 (flavin containing dimethylaniline monoxygenase 2)
- HCG4B (HLA complex group 4B)
- GRB10 (growth factor receptor bound protein 10)
- ATP2C1 (ATPase secretory pathway Ca2+ transporting 1)
- DUS1L (dihydrouridine synthase 1 like)
- F11R (F11 receptor)
- FBXL6 (F-box and leucine rich repeat protein 6)
- NGRN (neugrin, neurite outgrowth associated)
- DCAKD (dephospho-CoA kinase domain containing)
- UFM1 (ubiquitin fold modifier 1)
- C9 (complement C9)
- APOC4 (apolipoprotein C4)
- EED (embryonic ectoderm development)
- TIMP2 (TIMP metallopeptidase inhibitor 2)
- GUCY1A2 (guanylate cyclase 1 soluble subunit alpha 2)
- VIPAS39 (VPS33B interacting protein, apical-basolateral polarity regulator, spe-39 homolog)
- ALDH4A1 (aldehyde dehydrogenase 4 family member A1)
- OXA1L (OXA1L mitochondrial inner membrane insertase)
- ABHD2 (abhydrolase domain containing 2, acylglycerol lipase)
- BTG3 (BTG anti-proliferation factor 3)
- CRISP3 (cysteine rich secretory protein 3)
- ATP9A (ATPase phospholipid transporting 9A)
- DNAJC22 (DnaJ heat shock protein family (Hsp40) member C22)
- C2CD2 (C2 calcium dependent domain containing 2)
- FKBP4 (FKBP prolyl isomerase 4)
- ASGR2 (asialoglycoprotein receptor 2)
- TRAM2 (translocation associated membrane protein 2)
- CASP6 (caspase 6)
- PRDX6 (peroxiredoxin 6)
- CNTN5 (contactin 5)
- DCP1A (decapping mRNA 1A)
- CLTC (clathrin heavy chain)
- PLCB3 (phospholipase C beta 3)
- CISD1 (CDGSH iron sulfur domain 1)
- DNAJC15 (DnaJ heat shock protein family (Hsp40) member C15)
- DDOST (dolichyl-diphosphooligosaccharide--protein glycosyltransferase non-catalytic subunit)
- EIF4EBP1 (eukaryotic translation initiation factor 4E binding protein 1)
- MYO10 (myosin X)
- SPR (sepiapterin reductase)
- TSPAN6 (tetraspanin 6)
- CENPC (centromere protein C)
- CPN1 (carboxypeptidase N subunit 1)
- HROB (homologous recombination factor with OB-fold)
- NNT (nicotinamide nucleotide transhydrogenase)
- CCDC33 (coiled-coil domain containing 33)
- CA12 (carbonic anhydrase 12)
- GOSR1 (golgi SNAP receptor complex member 1)
- MYL9 (myosin light chain 9)
- APPBP2 (amyloid beta precursor protein binding protein 2)
- CD6 (CD6 molecule)
- P2RY13 (purinergic receptor P2Y13)
- ABCF1 (ATP binding cassette subfamily F member 1)
- KLHL21 (kelch like family member 21)
- SGCB (sarcoglycan beta)
- YJU2 (YJU2 splicing factor homolog)
- EML3 (EMAP like 3)
- TMCO1 (transmembrane and coiled-coil domains 1)
- JADE2 (jade family PHD finger 2)
- AGK (acylglycerol kinase)
- PSMD2 (proteasome 26S subunit ubiquitin receptor, non-ATPase 2)
- ANKRD10 (ankyrin repeat domain 10)
- AKAP8 (A-kinase anchoring protein 8)
- CCHCR1 (coiled-coil alpha-helical rod protein 1)
- CIAO3 (cytosolic iron-sulfur assembly component 3)
- CCDC40 (coiled-coil domain 40 molecular ruler complex subunit)
- HRH4 (histamine receptor H4)
- SCP2 (sterol carrier protein 2)
- HEG1 (heart development protein with EGF like domains 1)
- LYRM1 (LYR motif containing 1)
- ANXA11 (annexin A11)
- HGFAC (HGF activator)

Gene set: CPC005 VCAP 6H-doxorubicin hydrochloride-10.0
